# BF-97-LS55_1uM

Organism: Homo sapiens
Source: Harmonizome dataset NIBR DRUG-seq U2OS MoA Box Gene Expression Profiles
Set type: drug perturbation
Association: gene-drug perturbation associations by differential expression of gene following drug perturbation
Measurement: gene expression by RNA-seq

Dose=1uM, Peptide Deformylase (PDF) Inhibitors targeting PDF (Novartis)

Increased expression (892):
CDPF1, IL27, PMEPA1, PARD6G, BCL2L1, MYCT1, SDC4, HMOX1, RPL37, RPS19, RPLP1, TMA7, RPLP2, EPHA2, AEN, KRTAP2-3, YBX3, PDLIM4, TP53I3, LCE1C, MAP2K3, RPL30, RPL35, RPL12, TUSC2,
S100A10, MT2A, DUSP14, SLC25A37, SERPINE1, RPS21, FOSL1, RBM4, CXCL8, RPS28, ESM1, PRKAB1, ZFAND3, FTH1, COTL1, GCNA, GDF15, CEBPB, PHC2, ELOB, DDX41, HUS1B, BLCAP, TAGLN, PPP1R15A,
HRAS, COLEC12, NFKBIA, OSER1, TMSB10, SH3BP4, RPL27A, FJX1, HSPA1A, FRMD8, RPL36, FDXR, MAFF, ARHGAP22, RPL32, NME1-NME2, RPL19, IER2, ZNF593, GAS6, NCBP2AS2, HRNR, DGUOK, IL1A, ZNF530,
ZFP36L1, TXNRD1, PSMD2, SAP30BP, DDOST, EFHD2, PXDN, FHL2, PPIF, DCDC2C, TGM2, OXLD1, GUK1, RPLP0, WDR1, ZMAT3, FUCA1, TRAF4, ANKRD11, CELF1, RPL36AL, DPYSL4, PPP1R18, RSL24D1, TMEM225B,
RHOA, HHATL, UBA52, ATP6V1E1, PEA15, HSPA2, NBEAL1, ATP6V0E1, C8orf33, TIMP1, SUGCT, C19orf33, RPS11, RPS18, YTHDF2, TNFAIP1, MYC, RPSA, SHC1, IER5, TNIP1, KCNH8, RPS10, TRNP1, SERTAD1,
TPD52L2, DNPEP, PEX39, G0S2, MYL12B, INAFM2, BCL10, SYTL3, PRCC, SUSD6, TGFBRAP1, SNU13, NFKBIE, NINJ1, CSF2, RNF7, YBX1, SERF2, COA8, SPNS1, TOMM20, SSR3, BTG2, EZR, ACTA2,
MED10, EVA1A, ZNFX1, FKBP1A, RAD51C, PLAUR, RRAD, ZNF598, NAT9, NOP16, GPR176, BBC3, CCL20, PLEC, CCNK, SACK1H, AREG, KCNN4, UQCRFS1, BAX, DRAP1, GLTP, ATP5F1E, SAV1, RPS12,
ERCC1, CD63, AKAP8, PPY, TAGLN3, ITGA3, SPHK1, RNF4, RPL22, PPP1R14B, PLXNB2, CLMB, TRIM16, PHF5A, RPL18A, IRF2BP2, DUSP11, S100A6, ZBTB17, CD59, BLOC1S2, RHOG, CCL3, FRMD6, EGR4,
NECTIN4, ERRFI1, ARPC4-TTLL3, SCAF1, IMP4, COX7A2L, COASY, FBXO22, FAU, CCDC92, CCL3L1, LEFTY1, CYP4F3, LAMB3, ARPP19, SLC20A1, RPS24, BIRC3, NEDD4L, TNF, ARHGAP30, TMEM115, DUSP7, CHERP, KLF6,
SLC39A13, RAB5IF, EIF2B2, BZW1, PHACTR3, MANBAL, CD44, SLC25A39, RPL27, SF3B4, PTPRK, ARL9, ISCU, RELB, SH3BGRL3, YTHDF1, CSNK2B, WDR45B, TSKU, BRD9, RPL38, SLC38A1, CHMP1B, YRDC, TRIM27,
ZNF219, RNF114, CMBL, DERPC, UQCRH, NME2, CRK, LRRC41, LYPLA2, SOWAHC, UBFD1, RBM15, HLA-B, ID1, KIFC3, TLNRD1, NFKB1, PLK3, ZNF580, NTPCR, BAK1, OST4, PPIB, FAT3, MIMS1,
TRAF7, TRIAP1, COX6B1, FAM32A, YKT6, MAP1LC3B, UBE2Q1, SNRNP27, GADD45A, RPL11, RPL26, TNFRSF12A, ATP6V0D1, RBM14-RBM4, TRIP6, SURF1, TSSC4, TOR4A, ATG12, FEN1, RGMB, MIMS2, SLC3A2, CCL4, CD82,
OTOS, CAPRIN1, UBE2D3, MICA, DCAF7, GRPEL1, POLR2D, SCRIB, ARPC5L, MCL1, TRIM35, MAFG, FRG2C, SELENOH, ZNF582, IRAK1, DYRK3, ALOX5, SESN2, TXNL4A, PSMG3, DHRS7B, GRHL3, BEST1, SEMA7A,
COPS9, EIF4G1, EIF3L, KLHL21, PER1, DR1, EFNB1, PLEKHB2, UFM1, HMGCL, AIG1, UQCR11, NRAS, ZNF697, RPS25, ARHGAP9, UBL5, TENM4, SNAPC1, LLPH, CDC37, SLC25A38, SQSTM1, SMURF1, NELFE,
ESRRA, UPP1, FAHD1, PTPN1, SYNGR2, TMEM33, COMMD5, SH2D5, FOXD1, PRKD2, RRM2B, HBA2, PHLDB3, RNF145, CHAMP1, ACTN4, RPS2, FAM185A, ZNF773, ZNF420, BTN3A3, RPS29, FKBP1C, CANT1, GUCA1B,
AGO2, CYLD, ATF4, PPP1R35, ARC, RAB1A, DDX56, PROSER2, SAR1A, AP3S1, SMTN, PI4KB, GPR157, PURB, SRXN1, EDA2R, EEF1B2, BMP2, USP36, GIT1, IGFBP7, CD2BP2, KBTBD2, EMC6, SLC75A1,
TMEM243, DPH3, C11orf68, TNFRSF14, HLA-DMA, LSM3, RAB5C, PUS1, CCN2, B4GALT2, CCND1, LTBR, GSDME, TUSC1, MOSMO, RCC2, KRT6A, PIM3, SELENOS, RBM38, SAA2, RPL9, NPDC1, MLYCD, RPS20,
RAD23A, SLC9A3, PMAIP1, RHNO1, ZDHHC8, SDHAF1, TUBB6, STARD3, ARIH2, SLC22A4, PTCHD4, CORO1C, C19orf25, MRPL49, FBXL18, ELOC, ZFYVE27, OVCA2, RIC8A, AAR2, TSPAN4, BAG1, IKBKB, NIBAN2, TRIM26,
CSRNP1, MUL1, OGFR, PLAU, ZNF7, LIMK2, TOLLIP, CDCA5, LRRC8A, MGME1, WDR74, CXCL3, HDAC9, ZNF207, GPAT4, TM4SF1, ZNF268, SOCS4, MRPS34, CALN1, OTUD5, SGSH, ELMOD3, OAZ1, SNAP23,
PHLDA3, LAPTM5, TMEM154, MT1H, CSF1, TAF10, MMP3, MCAT, RNASEH2A, SLC9A1, BTG1, SLC25A45, MYL12A, CERS6, RHBDF1, SETX, ZNF554, UTP23, INF2, ABHD4, EMILIN2, TIMM9, CD274, KHDRBS3, DHX38,
SELENOW, DPH2, TWNK, PPP2CB, APOE, EEF2KMT, LRP10, EID2B, BAZ2A, E2F7, QSOX1, OLIG2, RER1, ABCC3, LSM4, TPST1, CNBP, FLII, WASF2, AGPAT5, ZNF550, MZT2B, TEAD4, PSMD7, ISG20,
SPOUT1, SURF6, NUTF2, ZNF17, ITPRIP, PDRG1, APRT, MT1E, PRKAB2, SPSB1, TSC22D4, BAG5, YIPF3, MXD1, JAGN1, DNAL4, TGFA, COMT, RHOF, FAM86B2, CLIC1, PRPF6, ATP6V1D, TNFAIP3, ARFGAP1,
DUSP5, TFE3, CALM3, ARPC1B, TMEM217, MEAK7, EIF1AD, CCDC51, ZNF787, FAM91A1, DGKI, BTBD10, ABT1, MAX, RNF126, AK2, CSAG3, ARRDC4, SINHCAF, CFAP58, METTL22, KCMF1, VPS25, FAF2, SPANXB1,
FXYD5, SLC6A6, MRPL44, STK25, MTG2, GPC1, VAMP3, ZNF524, MIOS, CSTB, C11orf24, DUS1L, ZNF778, MRPL18, ZNF544, AP2A1, ADAMTS6, OAF, RPS15, ITM2C, DGCR8, PCDH7, ATP5MG, MRPS17, SEC61A1,
EHD1, UQCC1, DCAF12, SLC2A1, ZFP82, SESN1, SRD5A1, MIURF, OVGP1, TMEM127, ZNF571, COLEC11, UBOX5, RPL4, AOX1, GOLGA2, CTSB, PPP4C, PANX1, SREBF2, C1orf162, BIRC2, SPATS2L, POLR1D, GID8,
FBXW2, EAF1, BCL9L, ASB1, DAD1, TMBIM6, RNF8, GPR87, NDUFAF8, MARK4, EXOSC4, NAB1, ZNF790, FOS, PPM1A, INPP1, UBTD1, IL32, TOMM34, NFKBIL1, NABP1, IP6K1, VKORC1L1, MRPL23, BRK1,
MATN4, GPANK1, TNXB, DAZAP2, MRPL13, SAMD4B, PNPO, UBLCP1, WDR25, DUSP2, ZC3H12A, AHCYL1, PYCR3, KANK3, ST3GAL1, BCAP31, ATOX1, GNG12, BLOC1S4, WDR46, PYM1, COX6A1, FRS2, TIMM8A, ADRM1,
ANXA4, ABL2, TPM2, MLEC, ZFP36, CRCP, SDCBP2, RAB22A, CNPY2, TEAD3, ZDHHC5, CDV3, SMAGP, B2M, HGS, UFSP1, TMEM158, IKBIP, NGRN, DERL2, EXT1, IER3IP1, ZSCAN20, KXD1, KCNG1,
MEF2D, SPTLC1, KIF3B, AOC2, BIN3, EIF5AL1, UBE2A, SPATA2, WDR20, PML, DDI2, PRELID3B, HDAC7, DOCK4, FASTKD4, DRAM1, CAVIN4, SDE2, SLC31A2, RELA, PTX3, UPF1, UCN, FBXW5, ATP5ME,
PI4K2A, EID3, LY6K, TRIM8, HNRNPF, NETO1, CYFIP2, UBE2N, PES1, EMD, NFKBIZ, ZNF791, ZNF668, YWHAG, DCAF10, KCTD5, DCTD, REXO4, VMA21, HMGA2, TAF3, NAA30, NEFH, LATS2, FBXW7,
WWC3, SF3B6, CAMLG, LCLAT1, MDM2, PRRG1, PDAP1, RAB21, MAGEA3, SPRED3, SIRT6, STAT3, C11orf91, YPEL5, ZNF461, CD99, ZCCHC7, COBLL1, ADAMTS9, TNFRSF1A, CCNT1, CYGB, EIF5A2, MOCS3, TIMM13,
MGAT4B, CDC42EP2, ZBED11, CIPC, PTGS2, RNASEK, DIDO1, GREB1, TNFRSF10B, YIF1B, TMBIM1, ZFYVE1, SRFBP1, SYF2, GTF3A, NECAP2, SNRK, ELL, SLC38A12, AMIGO2, GMFB, RPL36A-HNRNPH2, RPS27, SLC30A1, FAM120C,
FASN, CORO7-PAM16, SLC6A13, KRT6B, YES1, DEFB103B, UBE2M, STK4, SGTA, AAGAB, HEMK2, SLC39A1, ZNF12, NOP2, SEC14L2, A2M, MCRIP1, MAP1LC3B2, RND3, PCNP, RRP15, FEM1C, C1orf216, YIPF5, STK11,
LAMA2, HDAC4, FOXF2, OSTC, NDEL1, MSX1, PHLDA2, ZNF557, HIPK1, TMEM208, ASPNAT, ZNF28, TAF13, CPEB2, TYW3, PPP3CA, ZBTB25, SPOP, TRAPPC6A, TXNIP, NAA60, NSD3, LHX5, PTPRR, SH3BP5L,
B3GALT6, IGFBP1, CEBPZOS, NUPR1, ALG3, MSMO1, CGRRF1, IST1, WSB2, IGFL1, IFT20, ETS1, MOSPD1, CCND2, GNPTG, FAM86B1, UTP25, SNX5, MXRA7, SAMD8, CAPN15, C9orf85, NAA20, COQ8A, ZNF667,
ARL8A, ITPA, GOLGA7, SIPA1L3, TBC1D9B, VSTM1, RAB11FIP5, SUPT4H1, CPSF4, P4HB, C8orf76, YWHAZ, HNRNPC, CDC42, VPS26C, EXOC8, TLE3

Decreased expression (1457):
HNRNPD, RRM2, TPM1, DHRS2, TUBB, SMARCB1, CENPM, PDXK, MCM3, PLCXD1, MARCKSL1, TUBB2B, JPT1, STMN1, TUBB4B, SERPINH1, CDCA3, AP1M2, PDLIM1, PMF1-BGLAP, CCT7, RABIF, UQCC2, UBE2C, CSE1L,
PTMA, TROAP, HEXIM1, MCM6, MAGED1, ERG28, FTSJ3, MRPS6, HSPB1, EDN2, SERPINB6, ZNF511, PIF1, CCHCR1, IMPDH2, CKB, DTYMK, RING1, UBB, MCRS1, PARP2, MELK, TUBA1B, LDHA, HNRNPDL,
ACTG1, TMSB4X, NDUFS2, ENO2, CCDC167, PFKP, TMEM37, HAX1, COX14, MEA1, FZD2, MTHFD2, TUBA1A, GINS2, BEX3, SDR39U1, PPM1G, QPRT, ARHGEF40, SLTM, CPA4, PCIF1, TOP2A, GSTZ1, COA3,
PAFAH1B3, CCNB2, SF3B5, PPIE, CARHSP1, LAS1L, CDC20, ANP32B, ANAPC16, BCAT2, MRPS7, NTHL1, MKI67, NPPC, CCDC102A, DNAJC9, MYEOV, EIF4EBP1, ESPL1, NAGK, CALM2, FANCG, C1orf53, ACKR3, CDC45,
MAB21L4, TAFA5, TARBP2, KRT75, CRYAB, URGCP-MRPS24, KIF20A, CHD4, HDHD5, HSP90AB1, PDZD2, KIF2C, TLN2, TUBA1C, ANAPC7, POLD1, MAGED4B, RPUSD3, DMAC2, HNRNPA2B1, RBMX, PTRHD1, METTL17, EFNA4, TMEM53,
WASHC5, PSMB5, CAMK1, HNRNPA1, LMCD1, SMC4, CLDN4, HSD17B4, MEPCE, ARL4D, APEX1, CKAP5, TPI1, B4GAT1, HAPLN1, CBX2, HAUS4, IL18, MUSK, STIL, YPEL1, KRT80, TIMCC, PNMA6A, RBX1,
PCLAF, PHGDH, PINK1, ROGDI, TUBG1, AURKB, CALM1, ZMYM3, RHOBTB3, BRCA1, PRAME, KPTN, VDAC3, NDUFA9, IMPA2, NCAPD2, LAGE3, DPP3, TACC3, SMIM29, INTS4, CDCA8, GTF2IRD1, IDH2, CDC6,
PSPH, SSNA1, ZCCHC17, DDAH2, CENPX, C19orf81, ADI1, LCMT1, PKIG, DNMT1, CHLSN, OBSL1, TMED1, GSTM4, DTD1, MIEN1, HDLBP, CXCL14, FOXRED1, MVK, BUB1B, CSDC2, WNT11, HJURP, RAB7B,
AKR7A2, PCK2, ARHGEF39, PSRC1, ADD3, PABPC1L, PSMD4, NNMT, APOBEC3B, ANAPC5, KHK, PFDN1, ECI2, PPP1CA, CCNI, JADE1, KLHL12, LAMA5, IFT22, GLG1, CCT2, PTCD3, ACTL6A, CENPF, FUS,
PAF1, EFNA3, RNF103-CHMP3, SF3B3, MCM7, LRRC20, INPP5J, AURKA, KTN1, PFN2, HDAC5, KDELR3, CMSS1, CHMP7, NUCKS1, ZDHHC12, RPS27L, PAPSS1, VCP, TRO, ITGAE, TUBA3C, DBN1, OIP5, RPL22L1,
MPP2, DYNLL1, UNC45A, ACOT2, HDAC6, HINT2, NASP, SWI5, EPHB3, C12orf57, USP5, KPNA2, UQCRC1, RUSC1, FAM20C, SLC38A2, DDX39A, TGFBI, PDK2, CLTCL1, COQ10A, HSPA8, ARHGAP11A, DNAJC1, ANP32A,
CCDC32, NELFCD, MRPL57, DPYSL2, CLSTN1, WDR18, DDIT4, ZSCAN2, CCT4, GSN, C8orf82, PQBP1, FADS2, GLS2, PNKD, SPAG7, MAP1B, PRKCA, POLA2, LONP1, FANCA, HMGB3, PSMB6, ARMCX2, HNRNPAB,
NREP, FKBP9, POLE4, HNRNPH1, GALK1, CLPTM1L, GLYCTK, PGM2, SDK1, DCTN2, RNF138, MRPL40, DLGAP5, HSD17B10, CNPY4, NIPSNAP1, CLSPN, RRP36, NDUFB10, TMPO, COA1, GSDMD, TMEM160, RAB34, CCNB1,
SSBP2, MAGED2, ASH2L, UACA, DHX40, PHF19, VDAC2, SNRNP25, ANP32E, TMEM256, COL16A1, TK1, GTF3C5, PBK, RAB15, PSME4, ADA, MXD3, ZW10, STYXL1, CTNND1, IDH1, CCDC34, PSMC3, ANLN,
CDKN2C, TGFB2, CCNA2, MYBL2, CDC25C, ACTR10, BABAM1, FKBP4, SOX12, TWF2, SARS2, IGFBP5, FUCA2, CHRAC1, DNAJA1, SLC25A1, KIF22, PACSIN3, CTSL, KANK2, TMEM14A, MPC1, PIANP, HSPA5, RNASEH1,
CYB5A, COMMD4, DYNC1LI1, ACTR5, SPATC1L, RABAC1, TIMM17B, KCNMB4, SIGIRR, SMAD6, RBBP4, SH3D19, WDR62, MRPL48, SSC4D, ZNF688, MBOAT2, DLK2, DNAAF5, EZHIP, DIPK1B, MRPS10, CDK2AP2, RPP21, XPO1,
MTREX, MRGBP, LACTB, DCBLD1, COPRS, JMJD7-PLA2G4B, UGP2, CKAP2L, PIMREG, ABHD16A, CDC25B, QTGAL, FAM111A, PMM1, PLPP4, SYNPO, DEK, SELENOO, NDUFS3, TRIM37, NIPSNAP2, NUDT2, HDDC2, DAG1, FES,
KAT2A, DHRS4L2, CRYBG2, EIF2B4, RCAN3, UBE2I, CCS, TBCB, HADHA, PRPF8, FHOD1, SALL2, NES, POLR2F, UCP2, TAF6, UBAP2L, KNSTRN, DNLZ, RNF115, GLCE, CNPY3, DNAJC19, ID3, PHLDB2,
CLU, MPC2, DHRS4, SEPTIN3, ARPIN-AP3S2, E2F1, KIF11, GNPTAB, NUDT15, PPP1CC, GTPBP2, ACOT13, YWHAQ, EIF2S3, ASXL1, DUS3L, POLR2G, RCOR3, SPECC1L, NEK2, CCDC24, HOMER3, PGM1, CDKN3, ELOVL5,
GALNT17, MTA3, SCRN2, USP39, NDRG3, FKBP1B, INTS10, IMMT, NDUFS7, SDC2, CACNB3, MOGS, GPC4, SET, C1QTNF12, MRPS5, STAT1, TRPV4, ABCC5, HAUS8, C15orf61, USP25, RAB26, PSMD9, ECI1,
TRPM2, RBM5, ABCB7, GATA4, PTGES2, PLK1, DHCR24, CSRP2, HEMK1, GADD45GIP1, TPGS2, IAH1, RANGRF, NRDC, MAP3K6, ZCCHC24, PLSCR3, AURKAIP1, TRIP10, CREB3L4, CAMK1D, TMEM205, TUBGCP2, LSM2, NAA38,
RAB11FIP4, TPGS1, MSRB1, SNRPG, HYAL2, HNRNPM, PCBP2, FANCD2, AKIP1, GPRC5A, NADK2, TRMU, CHD1L, CEP78, CENPU, UBE2S, FSD1, MRPL58, UBL7, SSRP1, CDC16, DNAJB2, CUL4B, SNRPB, LAMTOR5,
RPS19BP1, JTB, NT5C3B, HMGB2, CTSC, SGCB, JDP2, PKN3, C1QTNF2, ESYT1, SAP130, HACD3, CCDC107, ZNF326, NAA40, B4GALNT1, EVL, NCBP1, SPG21, SLC35A5, RAVER2, ALDH16A1, MRPL9, GLIPR2, DCPS,
TNS3, PTBP1, VIM, BMERB1, CCNE1, POMGNT2, BMP4, CNOT1, ALKBH7, SIK3, SUN3, TMEM109, PBX1, PHTF1, HAUS1, ARL3, ERBB2, EMC9, NUBP2, GP6, GCFC2, TCEAL2, PPOX, CHKA, SARAF,
ST6GALNAC5, SGPL1, SPC25, DCHS2, CPSF2, PSMD5, NPM1, COL1A1, POP5, ATAD5, KIF4A, SGF29, CHAC1, RBL1, MAF, YWHAH, DNAJC7, DSN1, NSMCE1, CDK5RAP1, UBE2J1, CTDSPL, EIF4E2, TUBB2A, SPATS2,
RAB31, ARL2, SDHAF3, SLC1A4, LMNB1, HNRNPK, VKORC1, NUDT13, NUMA1, KAT5, SHMT1, ANXA6, EZH2, ADSL, MCAM, EIF4A2, RAD51, SUV39H1, NDC1, OGG1, RBBP7, PI4KA, GMPPA, MYH10, PLEKHO1,
SARDH, BCKDK, CREB3L1, AP3M1, SRSF2, PSMA1, DPYSL3, AAAS, SDF2L1, NFATC2IP, SNX17, DCTN3, IPO9, PIKFYVE, NCAPG, PTPN18, SLC29A2, HNRNPLL, UXT, TEDC2, SMCO4, RTN4R, ACOD1, PTOV1, IGSF3,
SFXN5, PALM, DGCR6L, WDR76, FLYWCH2, DRC11, MYRF, FXN, MFAP2, LOXL4, PSMD1, CEP250, MRPL54, MED29, KLHDC2, FANCC, KRT17, HDGF, CC2D2A, CIRBP, PRKAR2A, DHRSX, NDC80, STARD8, NRF1,
TRAPPC9, STEAP3, CENPN, AMPH, XPOT, QDPR, DEPDC1, WDR6, PPME1, MTFP1, LCTL, WFS1, CCDC152, WDR13, AP2A2, CWC27, ALG1, ASPM, CASC3, NFIB, TBC1D25, PSMA4, PRKRA, SHFL, PEX19,
ACOT1, PDZD11, BCAS4, MTHFD1, TSPAN31, PDPN, UGGT1, SREBF1, UBE2T, SRSF3, CYB561A3, EXOSC2, HMGN3, CPLANE1, TBL1XR1, PTS, RBM39, CXXC5, HMGN2, TIMM23, THTPA, AP4M1, CENPI, SLC71A2, MCU,
BABAM2, ZNF395, FKBP3, PSMD8, KRT33B, NUP85, ABCD4, CDR2L, SPAG5, HIF1AN, STAMBPL1, PDLIM7, ACSL3, ATP5F1A, NEIL2, HOXC6, SNRPA, TEF, SYNGR3, NBPF1, CITED2, ADGRG1, SYNGR1, MCMBP, C8orf88,
KCNJ3, AKR1A1, SCO2, FAM171A1, CENPS-CORT, PKIB, CCL26, PSMC5, SLC22A17, HEXD, ST3GAL5, MPHOSPH6, CEP76, FIBP, ZNRF1, TSEN34, MGMT, SAYSD1, MRPL43, SLC26A6, ARL4C, VPS45, HMBS, KIF15, BNIP3L,
SDHA, SLC44A2, MOV10, OCEL1, PEF1, PPFIA1, WDR54, COPS4, KRT15, BUD31, MBD5, CHCHD5, UQCRC2, ALDH3A2, MKRN2, KIAA0586, HSD17B11, CDCA7L, TMEM138, ALDH3B1, PRNP, SPRYD4, AARS2, LAMTOR1, PDHB,
PHYH, RUNX2, LRRN1, SGSM2, STX10, FAM50A, GPT2, SP8, KLK6, RBP1, TAF8, MAPK12, SYNJ2BP, HOXD11, RRM1, SNX12, HDAC11, AP1G2, TPR, CBX1, MAGEC1, GNB1L, CEP85, ANKRD39, DOLPP1,
STIM1, TEAD2, SNX21, PLAC8, STAT6, NUDT16L1, RABGGTB, CASP6, DENND5A, TXN2, PPP1R11, SHCBP1, C22orf39, PSAT1, TRAPPC12, IMPDH1, UQCC3, MSRB2, CEP72, EMG1, PECR, ZWINT, MAD2L2, UNC13D, EDARADD,
NOTCH3, MINDY4, CROCC, MRPS14, CFDP1, LYPD1, MTMR11, VRK2, EPOR, PDE7A, RABL6, ACOT4, KIF20B, HCFC1, ATP5MC2, TNNT2, MCM8, AGPAT1, ATP5PO, LRRC28, POLE, MICOS10, SNUPN, DYNC1LI2, GRIPAP1,
SCD, IWS1, TCF7L1, THOP1, BRMS1L, FAM110D, PGRMC2, RIMS3, RGS19, TMEM39B, CABIN1, CRADD, GLYAT, RGS9BP, NPLOC4, ARFGAP3, CNOT3, CREB1, EHD2, NSD2, TGM1, SVBP, THOC6, SLC25A4, SRI,
HERC2, DHCR7, HMGB1, PIGM, GTF3C1, LMO4, BCL7B, PRDX1, MCCC2, XRCC5, SIVA1, NINL, LAMTOR4, NRIP3, SCX, IRS1, TMCC2, MPHOSPH9, GSTK1, TBC1D22A, SAPCD2, GPHRA, TTF2, TRPC4AP, UNK,
AQP11, VTA1, CENPE, RSAD1, AQR, RMDN1, WLS, CDCA2, IVNS1ABP, DUSP9, IL31RA, GINS4, SS18, NISCH, PIAS3, NCAM1, RBM8A, KCTD15, P4HA2, ANTKMT, RAB24, DNAJC5, COQ9, RARRES2, ZNF771,
TCF19, RBMS3, MXRA8, TRIM6-TRIM34, GAK, GDF11, TANGO2, RABEP1, HMMR, TUBGCP6, TMEM9, CKAP4, KIFC1, DECR2, APLP1, HYLS1, TBC1D7, AVEN, OSGEP, COQ5, MRPL30, LCK, EED, TRAK2, CZIB,
HIRIP3, PATZ1, PCCB, ETHE1, STRBP, NAP1L1, PTPN2, HACL2, IPO11, LIMS1, NDUFB9, TM9SF2, LSM7, UBE2D4, TIA1, ITSN1, ATP5F1B, HDHD2, ABHD10, TAF15, BRD8, ACOT8, RASA4B, NAXE, DDRGK1,
FXYD6-FXYD2, MUC3B, TRIM13, FOXO6, HRK, ESCO2, DARS2, VPS13B, ENHO, TNNT1, PDE6D, ARHGEF19, UBE2E1, MRPL41, CKLF-CMTM1, LMO1, TMSB15B, TOP2B, MROH6, MAF1, DNM1L, BEX2, MCM4, BANP, RFC2,
TMEM87A, CCNC, C20orf96, TTYH2, ATF6, NT5C2, CIZ1, KALRN, ATP1B1, TUBGCP4, MTUS1, HDAC3, FAM149B1, TMEM200C, GRHPR, HMGCR, BTBD7, L2HGDH, RCC1L, SSBP1, FGF21, PRPSAP2, AKAP9, HOXB5, NUP188,
SAMD14, GPX8, ZNF467, POLD3, TRIM28, RNF130, KIF5B, ISOC2, RNF5, FAM47E-STBD1, PACSIN2, DYRK4, CD9, OSBPL10, MED12, FASTKD2, SCLT1, STK11IP, PEMT, ACADM, SMYD2, ING5, TNS1, LIN7B, PPP1R13L,
MVB12A, ITGB3BP, LIN7C, SLC4A2, FGFR1, SMARCAD1, PAICS, PRIM1, IQSEC2, DDX17, ATRIP, POLR2A, PPP1R7, ABLIM1, MATR3, UBE4B, TIPE1, SLBP, TCF12, TNNI3, CUL4A, PPIL2, HSPBP1, GLRX5, BRD3OS,
SIN3B, ERCC8, LRRFIP2, MTCL1, NOVA2, PLOD1, GTPBP3, EID1, IPO5, DNAJC15, KEAP1, ACAA2, HOXC11, GSTM3, TIMP3, INTS7, KLHL7, PLCB3, ATG4B, ANXA11, RABL3, LZTS1, SKA1, TNRC6B, PIGU,
REXO2, RPAP3, CDK5RAP3, PHC1, TMPRSS4, MBLAC1, PFAS, CPNE1, CRABP2, WNT6, FOXJ2, SERPING1, SPACA6, MRPL17, SH3BP5, TPD52L1, SHOC1, LDLRAD4, STUB1, PICK1, MMAB, COQ4, GTF3C6, RINT1, CTBP1,
CPSF3, VGLL2, POLR1B, SLC25A10, BAG6, REXO5, MKS1, GPD2, CHCHD6, USP24, GTSE1, TSPAN6, FN3KRP, GATA6, SGO2, RIPK1, RNF144A, LOXL3, C1orf198, PAXX, PDXDC1, ARG2, VPS72, BRAF, ISG15,
TENM2, ZFYVE16, MRPS26, DPEP3, SMC1A, TIMM50, CDC123, GPR162, STAM2, SV2A, TOR2A, TMCO4, DYNC1I2, NEDD9, DEPDC1B, ANO6, A1BG, VAMP7, RTF2, JUP, ZWILCH, ABI3, SNCA, SEPHS1, STRADA,
MOB3B, SLC44A1, ELP2, DRC8, HRCT1, HENMT1, CBX3, NTMT1, PCBP4, SLC1A3, TP73, GGT1, POLR2J, SMURF2, EIF3C, KIF17, ZC3HAV1, IFT52, ANXA3, LNP1, CCDC28B, SFXN2, ZNF662, PKMYT1, TAX1BP3,
DNAJC21, UBE2Z, RBM28, GHDC, SH3BP1, AIFM1, GTPBP8, ATXN7L2, DHPS, SLC25A26, PTPRA, VPS16, TMEM179B, NPM3, HADHB, CBX4, AIF1L, PIGX, STOML2, CHAF1B, ZBED3, KATNBL1, SYTL4, TTC39C, ANAPC15,
SLX1B, SPATA24, CHD3, DELE1, STX8, INSIG2, ASPSCR1, PSMB9, CHST12, LMO7, ZNF827, TAF11, NUP214, SYT17, NUF2, RECQL5, HR, PCBD1, NGLY1, MORF4L2, TMEM237, DDTL, GNL3L, PSD3, ACLY,
FAHD2B, GPNMB, TNIK, BAZ1B, CARD16, RBM23, CHMP4B, MN1, NLRP1, TEX261, BRPF3, RNPEP, TBC1D12, SAC3D1, USP9X, ATAD2, FTO, SOX4, SCCPDH, NAPRT, SSTR2, F2R, SLC19A1, MAGOHB, ATF7,
IFT122, NPRL2, CCT5, ELP6, DEF8, FAABTP, BIN1, DDX1, NEK7, RELL2, MYO5B, HUS1, GMDS, HMX2, GOT2, BCOR, RAPGEF2, PCNT, SNRPD3, CRTC1, GLT8D1, DVL2, SMC5, CALD1, RIMS4,
HGH1, BUB1, TUBB4A, CDKN1B, TSC22D1, TCF7L2, CDC42EP3, APEX2, PBXIP1, GNB5, SLC12A7, U2SURP, MCF2L, PHF1, PIK3R3, PCDHB5, TFDP2, BBS2, PKN1, EIF2AK2, B9D1, GLI2, LRRC37B, MAGEF1, UTP6,
CBX8, ARHGEF17, CCDC62, SRSF7, PPP4R1, MAPRE2, WFDC2, MANF, OGDH, POU2F1, TTC31, PPARG, DHDH, EDIL3, SLC27A3, LZTS2, DPCD, EMP3, DBNL, ANG, SLC38A10, PARVB, DOCK1, EXD2, PDCD6IP,
SUGP2, UNC13B, STK38, ALDH9A1, COPB1, DHX9, PDGFRB, ARHGEF7, LZTS3, HSD17B8, PBRM1, LRIG3, TUBA4A, TSPAN10, FAHD2A, TECR, KDM1A, KIF18B, FAM171A2, ATP6AP1, SUPT20H, POMZP3, SLC35E3, CAMK4, PTTG1,
CNN1, ASS1, NME6, BHLHE41, NDUFB11, ATM, ATF6B, ECHS1, GINS1, RCE1, CCNF, ARID2, NMT2, SSBP3, UBA3, LDLRAP1, INTS6L, MPDU1, FAH, CRELD2, CSTF2, CA12, CDK5, TEDC1, MRPL24,
CACFD1, DHX15, ZNF518A, TMEM141, KLHDC3, EPC1, MALT1
